CPC014 HCC515 6H-BRD-K81314178-10.0
Homo sapiens, Enrichr library LINCS L1000 Chem Pert

Set type: genes differentially expressed after treatment with a drug or compound
Resource: https://clue.io/

Up-regulated or higher (21):
ACSL5, CDK19, HTR2C, URI1, HBB, MSX1, GATA2, HTR5A, DICER1, HS3ST1, AGER, TLE6, FGFR3, ASS1, MAN2B1, SESN1, HTR3A, SERPINA6, LEPR, MLEC, RB1

Down-regulated or lower (40):
- ATP6V1C1 (ATPase H+ transporting V1 subunit C1)
- CLEC11A (C-type lectin domain containing 11A)
- GABRA6 (gamma-aminobutyric acid type A receptor subunit alpha6)
- EAF2 (ELL associated factor 2)
- ARMC9 (armadillo repeat containing 9)
- BCAP29 (B cell receptor associated protein 29)
- NPBWR2 (neuropeptides B and W receptor 2)
- CNOT6 (CCR4-NOT transcription complex subunit 6)
- CD7 (CD7 molecule)
- HEMK1 (HemK methyltransferase 1, mitochondrial release factors N(5)-glutamine)
- AKR1C1 (aldo-keto reductase family 1 member C1)
- EPHA3 (EPH receptor A3)
- IKBKE (inhibitor of nuclear factor kappa B kinase subunit epsilon)
- CTRB2 (chymotrypsinogen B2)
- DHRS2 (dehydrogenase/reductase 2)
- ZSCAN18 (zinc finger and SCAN domain containing 18)
- AGL (amylo-alpha-1,6-glucosidase and 4-alpha-glucanotransferase)
- DSN1 (DSN1 component of MIS12 kinetochore complex)
- IKBKB (inhibitor of nuclear factor kappa B kinase subunit beta)
- GDPD5 (glycerophosphodiester phosphodiesterase domain containing 5)
- ABHD2 (abhydrolase domain containing 2, acylglycerol lipase)
- PRRC2C (proline rich coiled-coil 2C)
- CHRNG (cholinergic receptor nicotinic gamma subunit)
- CCNH (cyclin H)
- ILK (integrin linked kinase)
- ZSWIM1 (zinc finger SWIM-type containing 1)
- CCDC40 (coiled-coil domain 40 molecular ruler complex subunit)
- ADI1 (acireductone dioxygenase 1)
- ZSCAN5A (zinc finger and SCAN domain containing 5A)
- CYLC1 (cylicin 1)
- FPGS (folylpolyglutamate synthase)
- IL13RA1 (interleukin 13 receptor subunit alpha 1)
- ARHGAP15 (Rho GTPase activating protein 15)
- CDC42EP1 (CDC42 effector protein 1)
- ASAP3 (ArfGAP with SH3 domain, ankyrin repeat and PH domain 3)
- CCDC33 (coiled-coil domain containing 33)
- ERLIN1 (ER lipid raft associated 1)
- ATXN7L1 (ataxin 7 like 1)
- IFNA2 (interferon alpha 2)
- ZSCAN2 (zinc finger and SCAN domain containing 2)
